# Valproic Acid-1500 mg/kg in Water-Rat-Heart-5d

Organism: Rattus norvegicus
Source: Enrichr library DrugMatrix
Set type: genes differentially expressed in rat or human cells and tissues after a compound
Resource: https://ntp.niehs.nih.gov/drugmatrix/

Up-regulated or higher (299):
Irf9, Stmp1, Tmem82, Mat2b, Ramp2, Irf1, Tacr1, Rpl35a, Kansl2, Rapgef5, Dram2, Mrpl4, Ndfip1, Cxcl9, Irf7, Pfdn5, Slc25a4, Plcg1, Ldaf1, Bag3, Cr1l, Ubl3, Mrps35, Cidea, Rps10,
Snrpel1, C1qc, Dsp, Dhdds, Tmed2, Cisd1, Nomo1, Ciapin1, Nr1d2, Optn, RGD1561181, Psmb10, Irgm, Rpl10a, Klc1, RGD1564906, Prps1, Hmgb1, Prodh1, Gsta3, Cxcl10, Ddx6, Mob4, Serping1, Tob2,
Atp6v0b, Ndufb7, St3gal5, Pik3ip1, Spsb1, Hspb7, Psme2, Ndufs6, Med1, Trappc2, Igfbp3, Rack1, Chpt1, Tmem134, Ephx2, Use1, Rpl21, Atp5mc1, Ube2b, Dhrs7c, Rmdn3, Nudt4, Dkk3, Nlgn2, Tcp1,
Uqcrh, Adora3, Nop53, Bnip1, Lamtor2, Psme1, Atp5f1c, Cyp2e1, Gpx3, LOC100910973, Son, Usp18, Coq10a, Postn, Eef1g, Obscn, Sfrp2, Scn7a, Tmem256, Pnpla2, Ccdc80, Ldhb, Bex3, C17h6orf62-ps1, Cox17,
Rps11, Ddc, Chchd3, Clta, Anxa5, Decr1, Lyz2, Rps8, Rnase4, Gbp2, Ppp1ca, Rpl23, Ptp4a3, Ciao2b, Kmt2b, Acaa2, Pttg1ip, Trim35, Tceal9, Pcbp1, Ifit3, Samd9, Atp6v1c1, Pts, Tpt1,
Npm1, RT1-DMb, Pnp, Tsc22d3, Atp5mf, LOC120101643, Pyroxd2, C2, C1s, Ccl6, Pkig, Tmem50a, Rps6, Psmd2, Jam2, Tnni3, Oas1k, Aldh6a1, Gstp1, LOC100125365, LOC690109, Cd74, Usp2, Cct2, Rps17,
Ivns1abp, Ybx1, Arl8b, Ppa1, Habp4, Stat3, Hadhb, Rps7-ps20, Psmb4, Serf2, Ankmy2, Anp32e, Ppfibp1, Penk, Fcgrt, Psmc2, Apoe, Ctss, Stat2, Ndufs2, Ndufa10l1, Gabarap, Pcca, Hprt1, Tyrobp,
Klhl7, Sod1, Gpc1, Mrps28, RT1-Da, Rpl10, Gda, Fundc1, Lgals3, Vamp5, Sln, Atp5f1a, Adprhl1, Rnf114, Cd63, Adamtsl4, Tap1, Cstb, Rpl39, Il11ra1, Eif3h, Rps19, Pofut2, Pde4dip, Cd36,
Itm2c, Ptgr1, C1qa, Popdc2, Mgp, Bach1, Cxcl12, Gtf2h5, Cdadc1, Rps5, Tgoln2, Glul, Acat1, Rbm39, Psenen, Cryab, Bcap31, Stat1, Gatad2b, Dcn, Sesn1, Lamp1, Pdk4, Rere, Txnip,
Maf1, Mrfap1, Cox6a2, Snx33, Pmpca, Selenoh, Plaat3, Lgals3bp, Hmga2, Fgl2, Wbp2, Gnao1, Pecr, Etfb, Sptbn1, Rraga, C1qb, LOC690768, Mybpc3, Psmb9, Ccdc28a, Nnt, Il15, Ap2m1, Xdh,
Aif1, Mtarc2, Mrpl43, Fth1, Tmt1a, Selenop, Hrc, Mcrip2, Dus1l, Cxxc5, RGD1309362, Kdelr1, Glod5, Herpud1, Gadd45a, Clu, Tsc22d1, Rpl32, Rps20, Kars1, Ip6k1, Tbca, Rbbp6, Tspan3, Rpsa,
Mgmt, Lrg1, Cops9, LOC685548, Klf9, Sec11c, Rps3a, Btf3, Wars1, Rpl12, Slc4a1ap, Nrbp2, Txn1, Ugp2, Tmed9, Aldh3a1, Ccnt2, Jade1, Sorbs1, Bri3, Hspa8, Rps15, Puf60, Ivd

Down-regulated or lower (301):
Abhd18, Abra, Acadl, Acads, Acot13, Acta1, Acta2, Actn2, Acy1, Adam15, Adamts1, Afg3l2, Agrn, Aifm1, Akt1, Akt2, Alas1, Alas2, Alkbh3, Ankrd10, Apln, Apoo, Arf4, Arhgap21, Arid2,
Armcx3, Atf3, Atp5f1d, Atp5mc3, Atp5pb, Atp5po, Babam2, Bckdhb, Bckdk, Bmal1, Bola3, Bpgm, Btbd1, Btg2, Bzw2, Calm2, Calm3, Casq1, Casq2, Cav1, Cavin1, Cavin3, Ccn2, Ccng1, Cd1d1,
Cdkn1a, Cfl1, Chchd4, Ckap5, Ckm, Cln8, Coa5, Col4a1, Col4a5, Col5a1, Col5a3, Col6a1, Col6a3, Coq3, Cox10, Cox14, Cox5a, Cox7a2l, Cpt2, Cs, Ctbp1, Cul3, Cycs, Dab2ip, Ddit4l,
Dennd5a, Depp1, Dffa, Dhrs11, Dlat, Dnaaf9, Dnajc15, Dot1l, Dusp3, Dusp8, Dyrk2, Eci3, Eef2, Egln1, Egln3, Ehd4, Eif4e, Eln, Enpep, Ets1, Fam111a, Fblim1, Fbxw11, Fbxw5, Fermt2,
Fh, Fhl1, Fhl2, Fkbp1a, Flna, Fos, Gask1b, Gja1, Gpsm1, Gtf2b, H1f0, Hacd1, Hadh, Hcfc1r1, Hhatl, Hk1, Hltf, Hspb6, Hspe1, Htra1, Htra3, Ibsp, Idh3a, Idh3g, Ier2,
Igfbp5, Immt, Inha, Inpp5a, Iqsec2, Isca1, Itgb1bp2, Jup, Kcnj5, Kcnj8, Kgd4, Klf4, Ldha, Ldhal1, Lmcd1, Lmod2, Loxl1, Lrrc4b, Ltbp4, Lynx1, Macrod1, Mcee, Mdh2, Me1, Mfn2,
Micos10, Mims1, Mlip, Mmp15, Mpc1, Mrpl17, Mrpl28, Mrpl45, Mrps12, Mrps16, Mrps25, Mrps30, Mrps9, Msmo1, Mtch2, Myadm, Myl3, Nap1l4, Ndrg4, Ndufa3, Ndufa5, Ndufb10, Ndufb5, Ndufb8, Ndufs7,
Ndufv2, Nexn, Nid2, Nit2, Nrep, Ola1, Osbpl9, Oxa1l, Pabir1, Pacsin2, Pcsk6, Pdia3, Pdlim1, Pdlim3, Pdlim4, Pfkm, Pgam1, Pgap6, Pgk1, Pgp, Phb2, Phldb1, Pitpnb, Pkdcc, Pkp2,
Pla2g5, Plat, Plec, Plk2, Pln, Plpp3, Plpp7, Plxnd1, Pmm2, Pnrc1, Popdc1, Ppif, Ppm1a, Ppp1r14c, Ppp1r18, Ppp1r3c, Prph, Psma4, Psma5, Psme4, Pxmp4, Rbpms2, Rcan2, Rd3l, RGD1561117,
Rgs2, Rhoc, Rnf10, Rpl29, Rpl6, Rrad, Rrp7a, Rtl8a, Rtn2, S100a16, Samm50, Sdhb, Sdhd, Serbp1, Sgcb, Sh3bgr, Slc12a7, Slc16a1, Slc25a3, Slc35f5, Slc38a2, Slc4a3, Smad5, Smap2, Smim3,
Smpd1, Sod2, Sorbs2, Sparc, Sparcl1, Spink8, Srsf5, Ssbp2, St3gal6, Stmn1, Suclg1, Swi5, Tardbp, Tcea3, Tfam, Tfrc, Tgm2, Tie1, Timm17a, Timm21, Timm23, Tjp1, Tle5, Tmcc2, Tmem126a,
Tmem14c, Tmem38a, Tmem50b, Tmem65, Tnfrsf12a, Tns1, Tpm4, Tppp3, Tsc22d4, Tspan12, Ttc19, Tuba1b, Tubb4b, Ube2g2, Ube2j2, Ucp2, Uqcrc2, Vdac2, Vdac3, Vegfb, Vim, Xirp1, Ywhah, Zeb1, Zfp36,
Zfp36l1
